CPC008 A375 6H-vu0365117-1-10.0
Homo sapiens, Enrichr library LINCS L1000 Chem Pert

Set type: genes differentially expressed after treatment with a drug or compound
Resource: https://clue.io/

Up-regulated or higher (60):
ACSF2, APBA1, APOE, ARHGAP12, ARHGAP28, ARIH1, ASRGL1, AVEN, BIRC2, BMP10, BMP7, BTNL2, C11orf71, C5, C6orf62, CACNG4, CACNG5, CCDC59, CCHCR1, CCL18, CENPS, CLDN15, CNOT8, COPZ2, CORIN,
CORO1A, CRNN, CROCC, CSNK1G1, CYP51A1, DERA, DGCR11, DICER1, DMWD, EPB41L2, EPOR, ERG, GLP2R, GRID2, H2AC11, HNF4G, HOMER2, HSPH1, IGFBP1, IGHM, MAIP1, MELK, MNAT1, NOSIP, NRG1,
PAX8, PRCP, PTK2B, SLC14A2, SMNDC1, STX1A, SYNGR3, UBE2C, UTP14A, YJU2

Down-regulated or lower (36):
- ADCY9 (adenylate cyclase 9)
- AHCYL2 (adenosylhomocysteinase like 2)
- ASMTL (acetylserotonin O-methyltransferase like)
- CALU (calumenin)
- CALY (calcyon neuron specific vesicular protein)
- CHN2 (chimerin 2)
- CLIP1 (CAP-Gly domain containing linker protein 1)
- COPS7B (COP9 signalosome subunit 7B)
- COPS8 (COP9 signalosome subunit 8)
- CTNNAL1 (catenin alpha like 1)
- DKFZP434A062 (uncharacterized LOC26102)
- EBLN2 (endogenous Bornavirus like nucleoprotein 2)
- EPHX2 (epoxide hydrolase 2)
- GRK6 (G protein-coupled receptor kinase 6)
- GYG2 (glycogenin 2)
- IGHM (immunoglobulin heavy constant mu)
- IL16 (interleukin 16)
- IMPDH1 (inosine monophosphate dehydrogenase 1)
- NR2E3 (nuclear receptor subfamily 2 group E member 3)
- NR4A3 (nuclear receptor subfamily 4 group A member 3)
- NRIP3 (nuclear receptor interacting protein 3)
- NRP1 (neuropilin 1)
- PPWD1 (peptidylprolyl isomerase domain and WD repeat containing 1)
- PRKCI (protein kinase C iota)
- PVALB (parvalbumin)
- PVR (PVR cell adhesion molecule)
- RELB (RELB proto-oncogene, NF-kB subunit)
- SNHG20 (small nucleolar RNA host gene 20)
- TALDO1 (transaldolase 1)
- TANC2 (tetratricopeptide repeat, ankyrin repeat and coiled-coil containing 2)
- TAPBPL (TAP binding protein like)
- TBC1D1 (TBC1 domain family member 1)
- TMEM97 (transmembrane protein 97)
- VCL (vinculin)
- ZNF821 (zinc finger protein 821)
- ZNF862 (zinc finger protein 862)
